BRD-K36740062_GSK-1070916_HEPG2_24_h_10_um
Homo sapiens, Harmonizome dataset LINCS L1000 CMAP Signatures of Differentially Expressed Genes for Small Molecules

Set type: small molecule perturbation
Association: gene-small molecule associations by differential expression of gene following small molecule perturbation
Measurement: gene expression by L1000 assay

Increased expression (99):
- DUSP10 (dual specificity phosphatase 10)
- MT1X (metallothionein 1X)
- LAMP5 (lysosome associated membrane protein 5)
- CCNG2 (cyclin G2)
- GNB5 (G protein subunit beta 5)
- TNFRSF10B (TNF receptor superfamily member 10b)
- MYO6 (myosin VI)
- ABHD4 (abhydrolase domain containing 4, N-acyl phospholipase B)
- FOXO4 (forkhead box O4)
- SCPEP1 (serine carboxypeptidase 1)
- ETV5 (ETS variant transcription factor 5)
- SPON2 (spondin 2)
- ASAH1 (N-acylsphingosine amidohydrolase 1)
- CDKN1C (cyclin dependent kinase inhibitor 1C)
- HBP1 (HMG-box transcription factor 1)
- RFX5 (regulatory factor X5)
- ASNS (asparagine synthetase (glutamine-hydrolyzing))
- ABCC4 (ATP binding cassette subfamily C member 4 (PEL blood group))
- MVP (major vault protein)
- PHGDH (phosphoglycerate dehydrogenase)
- FADS1 (fatty acid desaturase 1)
- SLC7A1 (solute carrier family 7 member 1)
- GALNT7 (polypeptide N-acetylgalactosaminyltransferase 7)
- PCK2 (phosphoenolpyruvate carboxykinase 2, mitochondrial)
- CLNS1A (chloride nucleotide-sensitive channel 1A)
- NQO1 (NAD(P)H quinone dehydrogenase 1)
- GABARAPL1 (GABA type A receptor associated protein like 1)
- DDIT4 (DNA damage inducible transcript 4)
- HERPUD1 (homocysteine inducible ER protein with ubiquitin like domain 1)
- SGCB (sarcoglycan beta)
- SQSTM1 (sequestosome 1)
- RYBP (RING1 and YY1 binding protein)
- AAMDC (adipogenesis associated Mth938 domain containing)
- GADD45B (growth arrest and DNA damage inducible beta)
- WIPI1 (WD repeat domain, phosphoinositide interacting 1)
- PXDN (peroxidasin)
- ALCAM (activated leukocyte cell adhesion molecule)
- ASMTL (acetylserotonin O-methyltransferase like)
- MAFF (MAF bZIP transcription factor F)
- HPRT1 (hypoxanthine phosphoribosyltransferase 1)
- HMGCS1 (3-hydroxy-3-methylglutaryl-CoA synthase 1)
- BNIP3L (BCL2 interacting protein 3 like)
- ENAH (ENAH actin regulator)
- CYP1A1 (cytochrome P450 family 1 subfamily A member 1)
- TRIM33 (tripartite motif containing 33)
- TM4SF1 (transmembrane 4 L six family member 1)
- AHCYL1 (adenosylhomocysteinase like 1)
- NPC1 (NPC intracellular cholesterol transporter 1)
- FDFT1 (farnesyl-diphosphate farnesyltransferase 1)
- PPP2R5A (protein phosphatase 2 regulatory subunit B'alpha)
- 1060P11.3
- TXNRD1 (thioredoxin reductase 1)
- FOXO1 (forkhead box O1)
- ORAI3 (ORAI calcium release-activated calcium modulator 3)
- STK39 (serine/threonine kinase 39)
- VLDLR (very low density lipoprotein receptor)
- CD55 (CD55 molecule (Cromer blood group))
- NAP1L1 (nucleosome assembly protein 1 like 1)
- TAX1BP1 (Tax1 binding protein 1)
- CD9 (CD9 molecule)
- WSB1 (WD repeat and SOCS box containing 1)
- SNHG32 (small nucleolar RNA host gene 32)
- PPARD (peroxisome proliferator activated receptor delta)
- H2BC12 (H2B clustered histone 12)
- TXNIP (thioredoxin interacting protein)
- BASP1 (brain abundant membrane attached signal protein 1)
- BBX (BBX high mobility group box domain containing)
- CUX1 (cut like homeobox 1)
- PROM1 (prominin 1)
- ERBB3 (erb-b2 receptor tyrosine kinase 3)
- TJP2 (tight junction protein 2)
- LIMCH1 (LIM and calponin homology domains 1)
- PALLD (palladin, cytoskeletal associated protein)
- ATF4 (activating transcription factor 4)
- TWF2 (twinfilin actin binding protein 2)
- ICAM1 (intercellular adhesion molecule 1)
- WFDC2 (WAP four-disulfide core domain 2)
- MSMO1 (methylsterol monooxygenase 1)
- H2AC6 (H2A clustered histone 6)
- SULT1C2 (sulfotransferase family 1C member 2)
- ALDOC (aldolase, fructose-bisphosphate C)
- PSAT1 (phosphoserine aminotransferase 1)
- GCLC (glutamate-cysteine ligase catalytic subunit)
- PLCB4 (phospholipase C beta 4)
- MMP7 (matrix metallopeptidase 7)
- GULP1 (GULP PTB domain containing engulfment adaptor 1)
- SLC7A11 (solute carrier family 7 member 11)
- MTUS1 (microtubule associated scaffold protein 1)
- KLC1 (kinesin light chain 1)
- GOLGA8H (golgin A8 family member H)
- ITGB5 (integrin subunit beta 5)
- LRP10 (LDL receptor related protein 10)
- PPM1H (protein phosphatase, Mg2+/Mn2+ dependent 1H)
- DEGS1 (delta 4-desaturase, sphingolipid 1)
- COL4A5 (collagen type IV alpha 5 chain)
- DUSP6 (dual specificity phosphatase 6)
- CTSL (cathepsin L)
- MTHFD2 (methylenetetrahydrofolate dehydrogenase (NADP+ dependent) 2, methenyltetrahydrofolate cyclohydrolase)
- IRS2 (insulin receptor substrate 2)

Decreased expression (131):
- ADH1C (alcohol dehydrogenase 1C (class I), gamma polypeptide)
- ADIRF (adipogenesis regulatory factor)
- ANGPT2 (angiopoietin 2)
- ANXA1 (annexin A1)
- AQP1 (aquaporin 1 (Colton blood group))
- ASF1B (anti-silencing function 1B histone chaperone)
- BIRC5 (baculoviral IAP repeat containing 5)
- BZW2 (basic leucine zipper and W2 domains 2)
- C6orf62 (chromosome 6 open reading frame 62)
- CA12 (carbonic anhydrase 12)
- CA2 (carbonic anhydrase 2)
- CALB1 (calbindin 1)
- CAV1 (caveolin 1)
- CCNA2 (cyclin A2)
- CD14 (CD14 molecule)
- CD1E (CD1e molecule)
- CD24 (CD24 molecule)
- CDC20 (cell division cycle 20)
- CDK1 (cyclin dependent kinase 1)
- CEP55 (centrosomal protein 55)
- CHI3L1 (chitinase 3 like 1)
- CLC (Charcot-Leyden crystal galectin)
- COL1A2 (collagen type I alpha 2 chain)
- COL3A1 (collagen type III alpha 1 chain)
- CPA3 (carboxypeptidase A3)
- CSTA (cystatin A)
- CXCL8 (C-X-C motif chemokine ligand 8)
- DCN (decorin)
- DPYSL3 (dihydropyrimidinase like 3)
- EFEMP1 (EGF-like fibulin extracellular matrix protein 1)
- EGFR (epidermal growth factor receptor)
- EIF5 (eukaryotic translation initiation factor 5)
- ELP5 (elongator acetyltransferase complex subunit 5)
- EREG (epiregulin)
- EXOSC4 (exosome component 4)
- F13A1 (coagulation factor XIII A chain)
- FABP5 (fatty acid binding protein 5)
- FABP7 (fatty acid binding protein 7)
- FANCG (FA complementation group G)
- FCER1A (Fc epsilon receptor Ia)
- FEN1 (flap structure-specific endonuclease 1)
- GATM (glycine amidinotransferase)
- GBP1 (guanylate binding protein 1)
- GGH (gamma-glutamyl hydrolase)
- GIMAP6 (GTPase, IMAP family member 6)
- GINS1 (GINS complex subunit 1)
- GINS2 (GINS complex subunit 2)
- GJA1 (gap junction protein alpha 1)
- GLIPR1 (GLI pathogenesis related 1)
- GRWD1 (glutamate rich WD repeat containing 1)
- HBB (hemoglobin subunit beta)
- HELLS (helicase, lymphoid specific)
- HMGCS2 (3-hydroxy-3-methylglutaryl-CoA synthase 2)
- HPGD (15-hydroxyprostaglandin dehydrogenase)
- ID1 (inhibitor of DNA binding 1)
- IDH2 (isocitrate dehydrogenase (NADP(+)) 2)
- IFI30 (IFI30 lysosomal thiol reductase)
- IFRD2 (interferon related developmental regulator 2)
- KRT19 (keratin 19)
- KRT5 (keratin 5)
- LMO4 (LIM domain only 4)
- LUM (lumican)
- LYZ (lysozyme)
- MAD2L1 (mitotic arrest deficient 2 like 1)
- MCAM (melanoma cell adhesion molecule)
- MCM2 (minichromosome maintenance complex component 2)
- MCM4 (minichromosome maintenance complex component 4)
- MEF2C (myocyte enhancer factor 2C)
- MPC2 (mitochondrial pyruvate carrier 2)
- MPZL2 (myelin protein zero like 2)
- MSH6 (mutS homolog 6)
- MTERF3 (mitochondrial transcription termination factor 3)
- MYBPC1 (myosin binding protein C1)
- NPTX2 (neuronal pentraxin 2)
- OIP5 (Opa interacting protein 5)
- PCLAF (PCNA clamp associated factor)
- PDLIM1 (PDZ and LIM domain 1)
- PECAM1 (platelet and endothelial cell adhesion molecule 1)
- PI3 (peptidase inhibitor 3)
- PLA2G2A (phospholipase A2 group IIA)
- PLAU (plasminogen activator, urokinase)
- PLEK2 (pleckstrin 2)
- PLK1 (polo like kinase 1)
- PLOD2 (procollagen-lysine,2-oxoglutarate 5-dioxygenase 2)
- POLE2 (DNA polymerase epsilon 2, accessory subunit)
- POLR2I (RNA polymerase II subunit I)
- POSTN (periostin)
- PPP1R3C (protein phosphatase 1 regulatory subunit 3C)
- PRIM1 (DNA primase subunit 1)
- PSMA2 (proteasome 20S subunit alpha 2)
- PSMC3 (proteasome 26S subunit, ATPase 3)
- PTPRC (protein tyrosine phosphatase receptor type C)
- RFC4 (replication factor C subunit 4)
- RFC5 (replication factor C subunit 5)
- RHOBTB3 (Rho related BTB domain containing 3)
- RNASE6 (ribonuclease A family member 6)
- RNASEH2A (ribonuclease H2 subunit A)
- RRM2 (ribonucleotide reductase regulatory subunit M2)
- S100A10 (S100 calcium binding protein A10)
- S100A2 (S100 calcium binding protein A2)
- S100A4 (S100 calcium binding protein A4)
- S100A7 (S100 calcium binding protein A7)
- S100A8 (S100 calcium binding protein A8)
- S100A9 (S100 calcium binding protein A9)
- SAMSN1 (SAM domain, SH3 domain and nuclear localization signals 1)
- SELENOW (selenoprotein W)
- SERPINF1 (serpin family F member 1)
- SHC1 (SHC adaptor protein 1)
- SIVA1 (SIVA1 apoptosis inducing factor)
- SKP2 (S-phase kinase associated protein 2)
- SLC29A1 (solute carrier family 29 member 1 (Augustine blood group))
- SLC5A3 (solute carrier family 5 member 3)
- SLN (sarcolipin)
- SPARCL1 (SPARC like 1)
- SPP1 (secreted phosphoprotein 1)
- SRSF6 (serine and arginine rich splicing factor 6)
- STRA13
- TFRC (transferrin receptor)
- THY1 (Thy-1 cell surface antigen)
- TLCD3A (TLC domain containing 3A)
- TMEM158 (transmembrane protein 158)
- TMPO (thymopoietin)
- TOP2A (DNA topoisomerase II alpha)
- TPBG (trophoblast glycoprotein)
- TPSAB1 (tryptase alpha/beta 1)
- TPSB2 (tryptase beta 2)
- UBE2C (ubiquitin conjugating enzyme E2 C)
- VCAN (versican)
- WSB2 (WD repeat and SOCS box containing 2)
- ZDHHC6 (zDHHC palmitoyltransferase 6)
- ZWINT (ZW10 interacting kinetochore protein)
